Organism: Homo sapiens
Source: Enrichr library LINCS L1000 Chem Pert
Set type: genes differentially expressed after treatment with a drug or compound
Resource: https://clue.io/

Up-regulated or higher (41):
- ALOX5AP (arachidonate 5-lipoxygenase activating protein)
- ANKRD12 (ankyrin repeat domain 12)
- AP2S1 (adaptor related protein complex 2 subunit sigma 1)
- APMAP (adipocyte plasma membrane associated protein)
- ARPC2 (actin related protein 2/3 complex subunit 2)
- ASPN (asporin)
- ATP6V1D (ATPase H+ transporting V1 subunit D)
- AVP (arginine vasopressin)
- BEX4 (brain expressed X-linked 4)
- BNC2 (basonuclin zinc finger protein 2)
- CARD9 (caspase recruitment domain family member 9)
- CASKIN2 (CASK interacting protein 2)
- CAST (calpastatin)
- CCL22 (C-C motif chemokine ligand 22)
- CD40 (CD40 molecule)
- CD81 (CD81 molecule)
- CLN3 (CLN3 lysosomal/endosomal transmembrane protein, battenin)
- CRB1 (crumbs cell polarity complex component 1)
- CTSE (cathepsin E)
- DECR2 (2,4-dienoyl-CoA reductase 2)
- DEFB1 (defensin beta 1)
- DISC1 (DISC1 scaffold protein)
- DOCK9 (dedicator of cytokinesis 9)
- DUSP6 (dual specificity phosphatase 6)
- EP300 (EP300 lysine acetyltransferase)
- HLA-DRA (major histocompatibility complex, class II, DR alpha)
- KCTD14 (potassium channel tetramerization domain containing 14)
- LDHC (lactate dehydrogenase C)
- LHCGR (luteinizing hormone/choriogonadotropin receptor)
- LHX1 (LIM homeobox 1)
- MEAK7 (MTOR associated protein MEAK7)
- NPAS1 (neuronal PAS domain protein 1)
- PPP2R5D (protein phosphatase 2 regulatory subunit B'delta)
- PRKX (protein kinase cAMP-dependent X-linked catalytic subunit)
- SNHG20 (small nucleolar RNA host gene 20)
- SRCAP (Snf2 related CREBBP activator protein)
- TMEM230 (transmembrane protein 230)
- TTC23 (tetratricopeptide repeat domain 23)
- ZNF783 (zinc finger protein 783)
- ZNF79 (zinc finger protein 79)
- ZNHIT3 (zinc finger HIT-type containing 3)

Down-regulated or lower (22):
ABCB6, ADI1, AP3S2, ARL3, ARMH3, ATP6V0E1, ATRAID, BZW1, CAPNS1, CBX8, CHD7, CPED1, CYLD, DFFB, EDDM3B, ELK1, EPHB1, GMNN, GP2, H3C11, IGF2BP2, LINC00574

Gene list: CPC008 A375 6H-ncgc00188012-01-10.0
